BRD-A25088322_-666_PC3_24.0_h_10.0_um
Homo sapiens, Harmonizome dataset LINCS L1000 CMAP Signatures of Differentially Expressed Genes for Small Molecules

Set type: small molecule perturbation
Association: gene-small molecule associations by differential expression of gene following small molecule perturbation
Measurement: gene expression by L1000 assay

Increased expression (5):
PIR, LEF1, KLF6, OLFM1, HMOX1

Decreased expression (18):
ACTG2 CHRDL1 CLDN3 CREG1 ECHDC2 FHL1 FST HES1 HOPX LOXL2 MT1X PLCB1 PRUNE2 PTPRK RGS13 SLC2A5 TNS1 XIST
